Gene list: PRKCD knockdown 96h A375
Species: Homo sapiens
Database: Enrichr library L1000 Kinase and GPCR Perturbations
Set type: genes differentially expressed after knockdown, knockout, mutation or overexpression of the named gene
Resource: https://clue.io/

Up-regulated or higher (300):
KRTAP2-4, CCDC144A, ERC2-IT1, KNL1, ZNF79, CCDC22, ASPSCR1, LGALS8, BTF3, GRM6, CFAP70, RHPN1-AS1, KLRC4, IRGQ, SIK2, SMIM2, RBM6, KDM8, AIPL1, IGSF9B, PCDHA2, PHF24, LCOR, UBC, AFF2,
TIMM8A, SPN, MYL5, RHO, CELF3, SMR3B, LINC00472, IL12B, CCDC30, MTOR, PFDN6, GDPD2, OR2F2, IFT22, LFNG, GPR157, SPTLC3, INHBC, FBXL18, HTR1A, RPL19, PNLIPRP1, GLRA3, TBC1D13, PRR14,
RNF113A, OR3A3, CSN2, SIT1, PPARD, USP20, KRTAP4-7, DELEC1, TAS2R14, LINC00574, GPS1, METTL2B, DMTF1, ZNF205-AS1, CYP2U1, LINC00652, HECW1, NCR3, FRAS1, PDZD7, RAB40AL, AGGF1, SLCO1A2, GPC1, TRAPPC13,
TRMT61A, AAMP, CAMKV, AANAT, CFAP74, SAGE1, ZNF157, ZNF500, PKDREJ, RPS10, KCND1, DNAH2, FAM186A, MYF5, RPS2P45, PPEF2, VENTXP1, ZNF75D, TTLL3, PCDHGA8, GPR45, SIGLEC8, CROCCP3, HUWE1, PIK3C3,
AKIRIN2-AS1, RPL24, JAK3, KRT35, LOC51145, AVPR1A, CSF2, KIR3DL1, ZNF355P, AVPR1B, CDK7, LAMA3, PROZ, CNPPD1, MAPK11, SPTBN4, GNL3LP1, CSNK1D, TLL1, ZNF446, MAMLD1, CCDC57, GHR, MYH7B, PAOX,
WIPF2, ZNF154, SLC7A4, FLJ11292, RAP1GAP, RPS23, LOC647070, RNF187, NEU2, TMUB2, RBMY2FP, SLC2A4, H2BC17, UBE2A, SURF1, CRYGD, AVP, ONECUT1, NFASC, SIM1, PSG2, H2AC15, SCN4A, ABCC9, COPS2,
MC2R, IKBKG, CACNG2, AGFG2, ATP1B4, APC, RAB3GAP2, SRPK3, FAT1, SYF2, RPE65, PML, FASLG, TMEM94, INO80B, KIR2DS2, MAGIX, PMS2P4, HAO1, IBA57, RASGRF1, PIWIL2, HIF3A, ARL3, IDS,
PCDH11Y, OR7E24, WDR45B, ZNF235, A4GNT, TEX12, RPL7, SPIN2A, MPP2, SCN10A, SLC25A30, LOC100507164, ZNF592, GPLD1, GCM1, MYO7B, EAPP, PDE6H, FLJ11710, NOX3, GUSBP11, KIF25-AS1, TAFAZZIN, KIR2DS3, COQ6,
TEDAR, PLXNA3, MYOG, STXBP5L, LDHB, MCF2L2, AKAP9, DENND6B, MCF2, TCHH, CT55, CEACAM4, LARP7, OR7A10, TTPA, BAIAP2L2, LINC01963, ANKRD36BP2, VPS33A, PDC, ASMT, ARHGEF7, LOC729164, TICAM1, ZNF492,
GUCY1B2, FSTL4, SLC10A3, ABCD1, DDR1-DT, EPM2A, TRPC3, ESS2, PIWIL1, DRICH1, DSCR4, KIAA0319, DNAJC28, MKRN3, FAM66D, MAGEB3, RRAGA, SYT12, GMIP, RSU1, RPS24, GPR75, HPS6, FGF20, ADRA1A,
H1-6, ANKRD34C, RRH, TRIM62, LOC100134713, TBX1, IFNA6, MIA2, ASCL2, NXF2, AMELX, SYNGR3, FAM224A, ATOSB, PCDHGA10, SEMA7A, FFAR3, PRKCQ, DYM, PCDHGB5, GJA9, KIR2DL2, SLC6A16, BPESC1, GRIN2C,
MYL9, PAX4, ZNF695, LAGE3, CHRNB4, RGS6, MAGEB4, CD80, ZNF3, RABEP2, ULBP1, SMG6, WSCD2, H2BC3, RPL7A, ERICH1, OR10H2, SCNN1D, ANKS1B, RETREG2, SLC9A5, MAU2, RNF25, LPA, KIR2DL1

Down-regulated or lower (300):
ACTL7B, DNAI2, SPEF1, NFATC1, VPS13D, PADI4, PRDM16, ANAPC1, LINC00588, RPS6, RABEP1, BABAM2, SHH, CHM, IFT122, HPSE2, TDRKH, AQR, CBL, MTHFR, POLDIP3, AURKB, GPD2, CRHR2, MELK,
PTPRJ, CCDC134, LRRC75B, TBC1D1, LTC4S, PAX3, BUB1, WDR77, FAM149B1, SGCD, NFKBIB, TSSK1B, ACRV1, MBD2, SEC14L3, USP27X, CROCC, NRAS, PYGO1, CDC20, ITSN1, NR2E3, RPL12, ZCCHC4, TDRD3,
EPRS1, IPO8, EPB41L4A, PAPOLB, NOL12, GLMN, SLC8A1, OR7E19P, BTNL2, FNDC8, SNX13, MLLT10, TLR8, LIG3, ACSBG2, FARS2, ZFYVE9, ATP8B3, RPS27, EPB41, GDAP2, ARSB, OTUD7B, FRS3, CFAP46,
LGALS1, TEX15, APAF1, TBL1Y, SPIDR, TBL2, RPSA, IDE, TRAP1, MBTPS2, TEX13B, RMND5B, RCAN3, MSH6, GON4L, KRT37, OAZ3, PCYT1A, ZMYM4, OSGIN2, DLGAP2, RPS19, CYLC2, PARPBP, TKT,
NDST3, ABCC8, SNX6, ST7L, NR2C2, PIGO, NR6A1, HMGB1, RPLP0, ITPK1, RBM12B-AS1, ARHGEF12, DHX29, LOC100130331, ZNF221, MRPL19, ST8SIA2, POU3F4, TERF2IP, RASA3, SSX7, DEPDC1, CYP2A7, HTR3B, MYO10,
CLSPN, MAN1A2, PCYT1B, UGGT1, FGF8, NUP205, ANGPT4, NME8, KIAA0586, AFG3L2, ANP32A, PBRM1, RUVBL1, DLGAP5, DOCK5, ICMT, MBD4, SOX14, TEX13A, PPP2R5E, C2CD5, SOX1, PRUNE1, SMURF1, SAMHD1,
GRIK3, MTMR3, ZPR1P1, CATSPERG, SLC5A4, EHMT1, CHAF1A, TTC12, GUF1, SNTB2, FARP2, MIR622, P2RX2, COTL1, ADAM18, ATP9B, MYCBP, HCG4B, SLC12A4, TRIM48, FSCN3, FAM86C1P, KLHL22, GNA11, OPRL1,
CHST4, HMG20B, RBBP9, YWHAH-AS1, MRE11, AXIN1, FAM120A, FZR1, ADAM30, ROS1, NAGA, WWOX, MAFK, C22orf31, CSTF3, TMSB10, CNOT1, C1orf159, KIF2C, LMTK2, GMEB2, FBXW10B, INCENP, TULP2, TACR1,
RBMS2, TUB, VN1R1, TFDP3, ADRB1, SFMBT1, MIOS, NSD1, HOXD12, AFF3, GABRB2, ELP4, LILRA1, PHF2, CLOCK, USP14, ARHGAP28, SLC35F2, MYEF2, LILRA5, OPRM1, CCNH, APOL5, AKAP4, AP3B1,
FBXO21, ODF1, RFXAP, CCNB2, PAK6, CLCC1, RPS3, LZTS1, GCNT2, NCAPH2, MC3R, PDHA2, ETV3, ASCC3, ZNF280B, RRM1, USP48, ZNF440, C2CD2L, GART, CHD1L, WDHD1, COG7, KCTD20, PPP1R2C,
LARS2, SPTLC2, BRAF, DUS2, ZXDB, DSCC1, RPS15A, PCCB, NUP88, ZNF749, RPS14, GTPBP1, VAPB, PURG, STK3, RPL17, NTNG1, MTMR8, IL6R, TRPC7, LINC00474, ADAM20, SRP72, PRKCD, WDR59,
FBXO24, CER1, STK38, KIF15, RAD51, CNNM4, DARS2, RARB, PRORP, THAP11, TSPO2, ARNT, BMP3, RFX5, MFN2, KCNH1, PPP4R1, INSL6, COQ2, IRGC, KANSL3, COQ3, CDC25C, RSPH6A, ZNF614
